Organism: Homo sapiens
Source: Harmonizome dataset Tahoe Therapeutics Tahoe 100M Perturbation Atlas
Set type: drug perturbation
Association: gene-drug perturbation associations by differential expression of gene following drug perturbation
Measurement: gene expression by RNA-seq

Increased expression (100):
NDRG1, FBXL20, GBE1, HSP90B1, ZMYND8, HSP90AB1, VEGFA, P4HA1, ENO1, SET, ADARB1, ZNF292, LPP, DSPP, TPD52, CEP250, LRRFIP1, FAM13A, ESYT2, RAB6A, GRB10, SERPINA3, SRRM2, RPS6KA3, HSP90AA1,
MYH9, CCNY, ANKRD12, STAT1, YEATS2, EZR, SMG1, KDM3A, OGA, NRIP1, PARP14, SPTAN1, MT2A, HNRNPC, YAP1, TOP6BL, TRIO, HOOK2, ERO1A, KDM2A, ANLN, LUC7L3, CANX, GOLGB1, TSC22D2,
LIMCH1, PRELID2, HSPD1, BRD2, HSPA8, FAM219A, AFF1, BBX, DTNA, LDHA, TOM1L1, EGFR, RBM25, SYNE2, DSCAM, BNIP3L, NCOA3, PNN, TMTC2, VMP1, TRA2A, TTC3, FOXO3, SPAG9, APLP2,
DYNC1H1, RB1CC1, UNC13B, GFPT1, EIF2AK2, AHNAK, KTN1, BDP1, HDLBP, KDM7A, NPM1, CENPF, P4HB, IQGAP1, CEP192, PPP1R15A, PARP9, COPB1, USP9X, FAM168A, BAZ1A, MIDEAS, TMEM165, CXCL8, HSPA5

Decreased expression (100):
CATSPERB RPL23 ERBB2 TRPS1 ACACA THSD4 RARRES1 NEDD4L INPP4B HMGCS1 NTN4 IL1RAPL2 PBX1 OSMR ALCAM DNAH14 YWHAB PSMD3 KAZN INSR YPEL2 CDK12 BCAS1 TMSB10 CCND1
TTC6 CYP1B1 ZFAND3 NAALADL2 SHANK2 SCD RPL12 SERPINB3 PHLDB2 TENM2 EHMT1 GRB7 SERPINB4 TP53INP2 ELOVL5 PTPRK CLIP1 NCAM2 SMIM14 TRAPPC9 SPTSSB FASN ENAH SRCIN1 PMEPA1
RPL34 CFB KLF6 ITFG1 RPS24 SLC7A2 TC2N TMC5 ANKRD30A NRCAM ANK3 GLCCI1 RAB1B ERBB4 LGALS12 RPL35A GPC5 FOXP1 SEPTIN9 FNDC3A ARID5B ARFGEF2 MYL12A ACSL3 DYNLRB1
NT5C2 XBP1 LRP1B WWOX GATA3 HLA-C NEBL MICAL2 FDPS TCN1 NF1 RPL35 FNBP1 MACROD2 KIF13B EXT1 GDPD1 SHLD1 LY6E ZFP36L1 MARCKS DHCR24 MSMO1 SLC24A3 FADS2

Gene set: Cloxacillin (sodium)_BT-474
Cloxacillin (sodium) perturbation in BT-474 cell line (Tahoe Therapeutics)
